Gene list: Microglia-enriched Genes In Mouse Cortex PMID25186741
Species: Homo sapiens
Database: Enrichr library HDSigDB Human 2021
Study: PMID:25186741
Set type: gene signatures collected for Huntington's disease research
Resource: https://www.hdinhd.org/

Genes (48):
- TNF (tumor necrosis factor)
- CCL15 (C-C motif chemokine ligand 15)
- CCL3L3 (C-C motif chemokine ligand 3 like 3)
- CCL4L2 (C-C motif chemokine ligand 4 like 2)
- PLTP (phospholipid transfer protein)
- HLA-DOA (major histocompatibility complex, class II, DO alpha)
- LRRC25 (leucine rich repeat containing 25)
- PTAFR (platelet activating factor receptor)
- CD300A (CD300a molecule)
- IRF8 (interferon regulatory factor 8)
- CCL8 (C-C motif chemokine ligand 8)
- CCL23 (C-C motif chemokine ligand 23)
- GPR84 (G protein-coupled receptor 84)
- BSG (basigin (Ok blood group))
- CCL3L1 (C-C motif chemokine ligand 3 like 1)
- CD300C (CD300c molecule)
- IL1B (interleukin 1 beta)
- CCL4L1 (C-C motif chemokine ligand 4 like 1)
- IRF5 (interferon regulatory factor 5)
- SLAMF8 (SLAM family member 8)
- TMEM273 (transmembrane protein 273)
- P2RY6 (pyrimidinergic receptor P2Y6)
- CXCL16 (C-X-C motif chemokine ligand 16)
- NCF1C (neutrophil cytosolic factor 1C (pseudogene))
- NCF1 (neutrophil cytosolic factor 1)
- CD83 (CD83 molecule)
- GDF15 (growth differentiation factor 15)
- CCL4 (C-C motif chemokine ligand 4)
- GNA15 (G protein subunit alpha 15)
- SASH3 (SAM and SH3 domain containing 3)
- CCL18 (C-C motif chemokine ligand 18)
- SLFN12 (schlafen family member 12)
- NCF1B (neutrophil cytosolic factor 1B (pseudogene))
- OSM (oncostatin M)
- TLR2 (toll like receptor 2)
- CH25H (cholesterol 25-hydroxylase)
- CCL2 (C-C motif chemokine ligand 2)
- PLA2G15 (phospholipase A2 group XV)
- SPI1 (Spi-1 proto-oncogene)
- BCL2A1 (BCL2 related protein A1)
- SELPLG (selectin P ligand)
- CCL3 (C-C motif chemokine ligand 3)
- TMEM119 (transmembrane protein 119)
- C1QA (complement C1q A chain)
- CCR7 (C-C motif chemokine receptor 7)
- SLFN12L (schlafen family member 12 like)
- PLAU (plasminogen activator, urokinase)
- HCK (HCK proto-oncogene, Src family tyrosine kinase)
